Gene list: CRCGN017_MCF10A.TP53.M_24H:O16
Species: Homo sapiens
Database: Harmonizome dataset Carcinogenome Chemical Perturbation Carcinogenicity Signatures
Description: dichlorvos 101.38 um perturbation at 24 h in MCF10A.TP53.M (Carcinogenome)
Set type: small molecule perturbation
Association: gene-small molecule perturbation associations by differential expression of gene following small molecule perturbation
Measurement: gene expression by L1000 assay

Increased expression (43):
- PPARG (peroxisome proliferator activated receptor gamma)
- RBP4 (retinol binding protein 4)
- IFNAR1 (interferon alpha and beta receptor subunit 1)
- GRB10 (growth factor receptor bound protein 10)
- ABHD6 (abhydrolase domain containing 6, acylglycerol lipase)
- TSEN2 (tRNA splicing endonuclease subunit 2)
- DUSP11 (dual specificity phosphatase 11)
- IL10 (interleukin 10)
- TAF13 (TATA-box binding protein associated factor 13)
- CCDC92 (coiled-coil domain containing 92)
- SPRYD7 (SPRY domain containing 7)
- FHL5 (four and a half LIM domains 5)
- PPARGC1B (PPARG coactivator 1 beta)
- ENDOU (endonuclease, poly(U) specific)
- TRMT9B (tRNA methyltransferase 9B (putative))
- ZNF460 (zinc finger protein 460)
- SLC38A4 (solute carrier family 38 member 4)
- ZNF81 (zinc finger protein 81)
- FAM135A (family with sequence similarity 135 member A)
- SPO11 (SPO11 initiator of meiotic double strand breaks)
- IFNA1 (interferon alpha 1)
- NSUN7 (NOP2/Sun RNA methyltransferase family member 7)
- AGBL3 (AGBL carboxypeptidase 3)
- KRT36 (keratin 36)
- FAM13C (family with sequence similarity 13 member C)
- POLR3F (RNA polymerase III subunit F)
- SPATA6L (spermatogenesis associated 6 like)
- ZNF571 (zinc finger protein 571)
- PLN (phospholamban)
- PDE6C (phosphodiesterase 6C)
- GCM2 (GCM transcription factor 2)
- CDS2 (CDP-diacylglycerol synthase 2)
- TEX12 (testis expressed 12)
- USH2A (usherin)
- ZNF80 (zinc finger protein 80)
- PTPRJ (protein tyrosine phosphatase receptor type J)
- ZNF471 (zinc finger protein 471)
- AP4E1 (adaptor related protein complex 4 subunit epsilon 1)
- PDE12 (phosphodiesterase 12)
- TAS2R13 (taste 2 receptor member 13)
- ZMYM6 (zinc finger MYM-type containing 6)
- SPICE1 (spindle and centriole associated protein 1)
- ZBTB33 (zinc finger and BTB domain containing 33)

Decreased expression (20):
- BASP1 (brain abundant membrane attached signal protein 1)
- XPNPEP1 (X-prolyl aminopeptidase 1)
- CCNB2 (cyclin B2)
- DHRS7 (dehydrogenase/reductase 7)
- KIF14 (kinesin family member 14)
- HMG20B (high mobility group 20B)
- HSPA8 (heat shock protein family A (Hsp70) member 8)
- VPS28 (VPS28 subunit of ESCRT-I)
- TLE1 (TLE family member 1, transcriptional corepressor)
- KIF20A (kinesin family member 20A)
- HACD3 (3-hydroxyacyl-CoA dehydratase 3)
- GDF15 (growth differentiation factor 15)
- EIF3L (eukaryotic translation initiation factor 3 subunit L)
- RPL4 (ribosomal protein L4)
- CD81 (CD81 molecule)
- RPL6 (ribosomal protein L6)
- RPL10A (ribosomal protein L10a)
- EIF3H (eukaryotic translation initiation factor 3 subunit H)
- UQCR10 (ubiquinol-cytochrome c reductase, complex III subunit X)
- HOXA5 (homeobox A5)
